Organism: Homo sapiens
Source: Harmonizome dataset NIBR DRUG-seq U2OS MoA Box Gene Expression Profiles
Set type: drug perturbation
Association: gene-drug perturbation associations by differential expression of gene following drug perturbation
Measurement: gene expression by RNA-seq

Increased expression (8):
THOC6 DTYMK RHOG MAGED1 CSNK2B RPS10 NSMCE1 NAPRT

Decreased expression (9):
NFKBIA, RPL32, RBBP6, RPL11, ERBIN, MEPCE, SPG21, SRSF9, AXIN1

Set: AD-54-FG24_0.1uM
Dose=0.1uM, Perhexiline, Carnitine O-Palmitoyltransferase Inhibitors;NOX2 Inhibitors targeting CPT1A, CPT2, CYBB (Novartis, 4746)
Link: https://pubchem.ncbi.nlm.nih.gov/compound/4746
